Gene set: CPC006 RMUGS 6H-pifithrin- ?-10.0
Species: Homo sapiens
Database: Enrichr library LINCS L1000 Chem Pert
Set type: genes differentially expressed after treatment with a drug or compound
Resource: https://clue.io/

Up-regulated or higher (46):
AMZ2, GABRP, ITGB3, BABAM2, ATXN7L1, BBS7, ATP6V0C, ADCK2, BAG4, PTK2B, CRY2, GYS1, TPI1, CAPRIN1, C6orf62, PMPCA, FOXJ3, NPBWR2, FGA, HADHA, PNLIPRP2, CD36, ATP9B, ALDOB, TMEM258,
ATP5PF, CAPNS1, CD3G, RARB, ARHGAP25, SYNGR3, JPT2, ANGPTL2, ABL1, LAGE3, CLDN7, GSDME, CD4, ALDOC, LOXL1, DPYSL4, ADCY2, NR2F6, AMT, DMAC2L, EPS8

Down-regulated or lower (68):
- BZW1 (basic leucine zipper and W2 domains 1)
- LDAH (lipid droplet associated hydrolase)
- ATP5PD (ATP synthase peripheral stalk subunit d)
- IGFALS (insulin like growth factor binding protein acid labile subunit)
- PKLR (pyruvate kinase L/R)
- ABI2 (abl interactor 2)
- PHC1 (polyhomeotic homolog 1)
- RREB1 (ras responsive element binding protein 1)
- PHKA1 (phosphorylase kinase regulatory subunit alpha 1)
- ALG12 (ALG12 alpha-1,6-mannosyltransferase)
- SKIC2 (SKI2 subunit of superkiller complex)
- ZNF768 (zinc finger protein 768)
- COPZ1 (coat protein complex I subunit zeta 1)
- CD63 (CD63 molecule)
- YME1L1 (YME1 like 1 ATPase)
- EYA2 (EYA transcriptional coactivator and phosphatase 2)
- RPA1 (replication protein A1)
- CASP2 (caspase 2)
- AASDHPPT (aminoadipate-semialdehyde dehydrogenase-phosphopantetheinyl transferase)
- ACLY (ATP citrate lyase)
- ABCA6 (ATP binding cassette subfamily A member 6)
- SOX11 (SRY-box transcription factor 11)
- CBLB (Cbl proto-oncogene B)
- CCHCR1 (coiled-coil alpha-helical rod protein 1)
- PEX11A (peroxisomal biogenesis factor 11 alpha)
- NPEPL1 (aminopeptidase like 1)
- EDEM1 (ER degradation enhancing alpha-mannosidase like protein 1)
- CREBBP (CREB binding lysine acetyltransferase)
- ANK1 (ankyrin 1)
- RAB11B (RAB11B, member RAS oncogene family)
- YRDC (yrdC N6-threonylcarbamoyltransferase domain containing)
- TOR1AIP1 (torsin 1A interacting protein 1)
- H2BC8 (H2B clustered histone 8)
- BMAL1 (basic helix-loop-helix ARNT like 1)
- TAOK1 (TAO kinase 1)
- IPO9 (importin 9)
- PMEPA1 (prostate transmembrane protein, androgen induced 1)
- WSB2 (WD repeat and SOCS box containing 2)
- CCDC106 (coiled-coil domain containing 106)
- PSMB5 (proteasome 20S subunit beta 5)
- RGS5 (regulator of G protein signaling 5)
- BNIP3 (BCL2 interacting protein 3)
- ZNF148 (zinc finger protein 148)
- TMEM144 (transmembrane protein 144)
- NR4A2 (nuclear receptor subfamily 4 group A member 2)
- CREB3L1 (cAMP responsive element binding protein 3 like 1)
- REEP4 (receptor accessory protein 4)
- DDX28 (DEAD-box helicase 28)
- EDA2R (ectodysplasin A2 receptor)
- ATP2B3 (ATPase plasma membrane Ca2+ transporting 3)
- PPIA (peptidylprolyl isomerase A)
- RAB3GAP2 (RAB3 GTPase activating non-catalytic protein subunit 2)
- TBC1D1 (TBC1 domain family member 1)
- PTMA (prothymosin alpha)
- MPZL1 (myelin protein zero like 1)
- ABR (ABR activator of RhoGEF and GTPase)
- INPP4A (inositol polyphosphate-4-phosphatase type I A)
- WNT7A (Wnt family member 7A)
- B9D2 (B9 domain containing 2)
- POLD4 (DNA polymerase delta 4, accessory subunit)
- ATG9A (autophagy related 9A)
- KBTBD2 (kelch repeat and BTB domain containing 2)
- EID1 (EP300 interacting inhibitor of differentiation 1)
- FUBP1 (far upstream element binding protein 1)
- TM4SF1 (transmembrane 4 L six family member 1)
- TCP10L3 (t-complex 10 like 3 (pseudogene))
- DICER1 (dicer 1, ribonuclease III)
- USP15 (ubiquitin specific peptidase 15)
